LJP006 HME1 24H-XMD-1150-3.33
Homo sapiens, Enrichr library LINCS L1000 Chem Pert

Set type: genes differentially expressed after treatment with a drug or compound
Resource: https://clue.io/

Up-regulated or higher (62):
- ADM (adrenomedullin)
- AGAP1 (ArfGAP with GTPase domain, ankyrin repeat and PH domain 1)
- ALDOC (aldolase, fructose-bisphosphate C)
- BNIP3 (BCL2 interacting protein 3)
- BNIP3L (BCL2 interacting protein 3 like)
- C4BPA (complement component 4 binding protein alpha)
- CACNA2D2 (calcium voltage-gated channel auxiliary subunit alpha2delta 2)
- CADM1 (cell adhesion molecule 1)
- CCDC85B (coiled-coil domain containing 85B)
- CD55 (CD55 molecule (Cromer blood group))
- CEMIP2 (cell migration inducing hyaluronidase 2)
- CKB (creatine kinase B)
- CXCL8 (C-X-C motif chemokine ligand 8)
- DAG1 (dystroglycan 1)
- DDX3Y (DEAD-box helicase 3 Y-linked)
- DRAP1 (DR1 associated protein 1)
- EGFR (epidermal growth factor receptor)
- EGR3 (early growth response 3)
- EIF1AY (eukaryotic translation initiation factor 1A Y-linked)
- ENO2 (enolase 2)
- EXOSC4 (exosome component 4)
- EZR (ezrin)
- H1-2 (H1.2 linker histone, cluster member)
- H2AC6 (H2A clustered histone 6)
- IER3 (immediate early response 3)
- IL13RA2 (interleukin 13 receptor subunit alpha 2)
- KRT1 (keratin 1)
- KRT6B (keratin 6B)
- MATN2 (matrilin 2)
- ME1 (malic enzyme 1)
- NBPF10 (NBPF member 10)
- NCAM1 (neural cell adhesion molecule 1)
- NDNF (neuron derived neurotrophic factor)
- NDRG1 (N-myc downstream regulated 1)
- NEB (nebulin)
- PCCB (propionyl-CoA carboxylase subunit beta)
- PCDH9 (protocadherin 9)
- PDPK1 (3-phosphoinositide dependent protein kinase 1)
- PEG10 (paternally expressed 10)
- PFN2 (profilin 2)
- PLA2G15 (phospholipase A2 group XV)
- PLIN2 (perilipin 2)
- PRKAR2B (protein kinase cAMP-dependent type II regulatory subunit beta)
- RBP4 (retinol binding protein 4)
- RRAGD (Ras related GTP binding D)
- SCGB1A1 (secretoglobin family 1A member 1)
- SERBP1 (SERPINE1 mRNA binding protein 1)
- SERPINB3 (serpin family B member 3)
- SLC19A2 (solute carrier family 19 member 2)
- SLC25A4 (solute carrier family 25 member 4)
- SON (SON DNA and RNA binding protein)
- STUB1 (STIP1 homology and U-box containing protein 1)
- SYNE2 (spectrin repeat containing nuclear envelope protein 2)
- TCL1A (TCL1 family AKT coactivator A)
- TEX2 (testis expressed 2)
- TIMP3 (TIMP metallopeptidase inhibitor 3)
- TLE1 (TLE family member 1, transcriptional corepressor)
- TSPAN13 (tetraspanin 13)
- TSPAN3 (tetraspanin 3)
- TTN (titin)
- TUBB2A (tubulin beta 2A class IIa)
- ZFP36 (ZFP36 zinc finger CCCH-type)

Down-regulated or lower (81):
ACTA2 ACTG2 ADGRG1 ADIRF ANXA1 APOBEC3B APOL6 AQP3 ARHGDIB BASP1 C1orf54 CBR3 CCNE2 CLU CNN1 COL15A1 COL1A1 COL4A1 COL4A2 CRELD2 CST3 CXCL10 CXCL11 CYP1B1 DDB2
ENPEP FXYD3 GALNT12 GBP1 GBP2 HSPB1 IFI16 IFI44 IFIT3 IFIT5 IFITM1 ISG15 ISG20 KCNMB1 KRT17 LGALS3BP LOXL1 MAFB MDK MRPS16 MYH11 MYLK NIBAN1 NMI NR1H3
NREP OAS2 PLAAT4 PLEKHA5 POSTN PSCA PSMB8 PSMB9 PTPRK RGS5 S100P SEL1L3 SERPINA1 SERPING1 SLCO3A1 SMCO4 SNAP25 SORBS3 SPINK1 SQOR SULF1 TACSTD2 TAGLN TAP1 TAPBP
TARP TNS1 TNS3 TRIM14 TRIM29 VCAM1
